Set: coenzyme Q10 5281915 mouse GSE15129 sample 3450
Species: Mus musculus
Database: Enrichr library Drug Perturbations from GEO
Study: GSE15129
Set type: genes differentially expressed after treatment with a drug or compound
Resource: http://www.ncbi.nlm.nih.gov/geo/

Up-regulated or higher (174):
Actb, Actg1, Amph, Apod, Atp5f1b, Atp5f1c, Atp5f1e, B2m, B3galnt1, BC094435, Bud31, Ca2, Calb2, Camk2n1, Cdhr1, Clu, Cnbp, Cox5a, Cox5b, Cox6b1, Cox7a2, Cst3, Ctu2, Dynlrb1, Enc1,
Erdr1x, Fabp7, Fau, Fmc1, Fth1, Gdi2, Gjb6, Glod4, Gm10221, Gm10268, Gm10269, Gm10335, Gm10709, Gm11847, Gm12508, Gm13430, Gm14419, Gm16374, Gm16409, GM19420, GM19550, Gm4076, Gm5805, Gm6402, Gng3,
Got1, Gpi1, Gstm5, H2az1, H2bc13, H3f3b, Hopx, Klhl9, Laptm4b, Ldhb, LOC100044627, LOC100048552, LOC100503055, LOC100504949, LOC630855, Malat1, Mdh1, Morf4l1, Morf4l1-ps1, Mrpl30, Naca, Ndrg4, Ndufa3, Ndufa7, Ndufb11,
Ndufs8, Ndufv2, Nme2, Npm1, Nsmf, Oat, Paip2, Pam, Pdcd4, Pdcd5, Pfdn4, Plekhb1, Plp1, Pmch, Ppia, Ppm1e, Ppp2r1a, Mbp, Psmb10, Ptgds, Qdpr, Ramac, Snurf, Rpl10, Rpl10a,
Rpl11, Rpl13, Rpl13a, Rpl14, Rpl14-ps1, Rpl17-ps10, Rpl17-ps9, Rpl18a, Rpl19, Rpl21, Rpl23, Rpl23a, Rpl24, Rpl27a, Rpl28, Rpl3, Rpl31-ps12, Rpl32, Rpl34, Rpl35, Rpl35a, Rpl36, Rpl37a, Rpl37rt, Rpl38,
Rpl4, Rpl41, Rpl6, Rpl7, Rpl7a, Rpl9, Rplp0, Rplp1, Rplp2, Rpn1, Rps11, Rps14, Rps15, Rps15a, Rps16-ps2, Rps17, Rps21, Rps24, Rps25, Rps27a, Rps27rt, Rps28, Rps3a1, Rps4x, Rps5,
Rps6-ps4, Rps8, Sdhb, Selenop, Serpini1, Slc17a6, Snrpd2, Snx17, Spin1, Srsf5, Tmem181b-ps, Tmsb10, Tpt1, Trappc2l, Tuba1a, Ubb-ps, Ubc, Uba52, Vdac1, Vip, Vps28, Xist, Ywhah, Zic1

Down-regulated or lower (426):
Kifc2, Nrgn, Kcnip2, Syt1, Myl6, Dynll2, Gria1, Bag6, Sst, Ppp1ca, Brk1, Nptn, Snph, Rasl10b, Ca11, Ids, Septin7, Sult4a1, Bex1, Arpc1a, Nefh, Adgrl1, Lynx1, Tyro3, Rnf5,
Kcnb1, Penk, Faim2, Ndufa2, Tsc22d1, Foxg1, Gpm6a, Tuba4a, Stx16, Emc10, Asphd2, Retreg2, Ap3s1, Slitrk1, Itm2c, Chmp2a, Adnp, Egr4, Atp6v1f, Mapk1, Psap, Mtch1, Ap1s1, Ap2m1, Arl3, Basp1,
Phactr3, Itpr1, Mlf2, Gda, Abat, Mcf2l, Nptxr, Rogdi, Tmem41a, Nr4a1, Cadm4, Lingo1, Hsp90ab1, Lrp11, Stx1a, Rnf44, Hdac11, Rab6b, Sptan1, Sh3gl2, Nfe2l1, Clip3, Cnr1, 2310061I04Rik, Ldha,
Slc12a5, Brinp1, Gm12191, Arrb1, Syn2, Grina, Phactr1, Zwint, Arpp19, Dnm1, Gm6788, Amfr, Atp6v1b2, E430010N07Rik, Itfg1, Cspg5, Cpne5, Mfge8, Wdr82, Chchd2, Hpca, Wdr45b, Adcy5, Psmd3, Coro2b,
Ube2v1, Sptbn2, Ndufa9, Ly6h, Rps2, Skil, Add1, Stmn4, Aamp, Sez6l2, Atp2b1, Id4, Rapgef4, Dusp14, Calm1, Ndufb6, Emc2, Thra, Dync1h1, Scamp5, Pde2a, Sumo2, Celf5, Ank, Prkcg,
Pld3, Tuba1b, Arhgdia, Dctn3, Lclat1, Rgs2, Plppr4, Tmem151a, Dapk1, Nbea, Septin5, Actr3b, Map1lc3a, Gpr88, Atp1a3, Cdc123, Tsen34, Spock2, Aplp1, Pcp4, Fam98a, Slc17a7, Rtn1, Dner, Tubb2a,
Eif3f, Fkbp8, Eid1, Ccn3, Vxn, Hpcal4, Atp6ap2, Rap1gap, Tmem158, Mapk3, Calr, Snrnp27, Trim32, Dlg3, Drd1, Mtfp1, Cacna2d3, R3hdm2, Eif5a, Gabbr1, Prmt8, Nefl, Rbfox3, Tesc, Selenok,
Tmem59l, Fasn, Ckb, Cpne6, Snap91, Psmd2, Dennd5a, 9630010G10Rik, Crip2, Arpp21, Arhgap33, Fos, Nuak1, Plppr2, Syp, Rhob, Cracdl, Dusp6, Dnajb1, Spop, Abhd8, Rrp1, Atp6ap1, Hsph1, Gps1,
Mal2, Scd2, Smim48, Rasd2, Gng10, Stxbp1, Cnih2, Tac1, Nefm, Arc, Camta2, Adgrb2, Rnf145, Trappc6b, Pja2, Klhl2, GM3601, Glyr1, Atp2b2, Arfgap1, Meg3, Egr2, Polr2k, Zfp365, Ppp1r1b,
Psmb6, Smap2, Slc25a23, Abi2, Rab1b, Cdc42se2, Ndufa12, Gucy1b1, Ppp1r1a, Mat2b, Arln, Mrfap1, Hspd1, Hspa5, Dbn1, Slc25a22, Syn1, Serinc1, Tamalin, 3110073H01Rik, Rab7, Tmem50b, Atp6v0c, Atp6v1a, Camk2a,
Sparcl1, Tmbim6, Ywhae, Cry2, Ncdn, 8030445P17Rik, Myh10, Caln1, Hspa1b, Pfkm, Shank3, Dnajc7, Gpx4, Sv2b, Trim2, Jph4, Sqstm1, Map7d1, MARC2, Ptk2b, Pebp1, Wsb2, Apoe, Tro, Atxn7l3,
Tpi1, Trnp1, Apbb1, Reep5, Sec23a, Armcx3, Ina, Kctd13, Egr3, Aatk, Tspan7, Map2k1, Klc1, Sh3glb2, Sncb, Camk2b, Ctxn1, Dclk1, Arpc3, Pfkl, Plk2, Diras2, Nell2, Isca1, Syt11,
Pkm, Sgk1, Slc24a3, Oaz1, Snhg11, Camkv, Trank1, Tmem178b, Snap25, Myo5a, Nnat, Ctbp1, Kctd17, Ngef, Rxrb, Cfl1, Hk1, Gnb2, Atp6v0e2, Cplx2, Slc22a17, Rims1, Dnaja1, Pde10a, Nr2f1,
Hpcal1, Gabarapl1, Kcnk1, Rgs4, Fbxl16, Egr1, Gdi1, Ttr, Rph3a, Ctnnb1, Hba-a2, Pacsin1, Coxfa4, Crym, Prdx5, Ppp1r9a, Tma7, St6galnac6, Ywhag, Nedd8, 2900097C17RIK, Mast3, Scg5, Selenow, Nsg2,
GM19558, Map2, Phyhip, Psmc4, Atp5mk, Hbb-b1, Tspoap1, Kif5a, Kctd6, Cx3cl1, Dctn2, Rab6a, Sgtb, Lmo3, Rasl11b, Nptx1, Eif4g1, Tppp, Prnp, Lzts3, C330006P03Rik, Ttc7b, Tomm6, Pdp1, Prkar1b,
Ndufa13, Gm13363, Uqcrfs1, Arl6ip5, Grik5, Scn4b, Akap11, Rbbp7, Ddn, Wbp2, Cyp46a1, Vamp2, Eif4a1, Jcad, Kcnab1, Slc6a17, Rtca, Arf1, Miat, Smim13, Prkcb, Oaz1-ps, Clstn1, Rap1gap2, Ptprn,
Ndrg2, Icam5, Mela, Phyhipl, Cbx6, Ndufv1, Tubb4a, Dusp1, Lztr1, Glul, Adgrb3, Eef1a2, Gsk3a, Tcl1b3, Aco2, Arf3, Stum, Pcdhga10, Prpf8, Nab2, Gm5526, Pde1b, Nmnat2, Chst1, Elmod1
